# TCF7 KO MOUSE GSE20754 CREEDSID GENE 3010 UP

Organism: Mus musculus (genes given as human orthologs)
Source: ChEA3 benchmark signatures
Content: genes that go up after a single transcription factor is knocked out, knocked down or overexpressed (GEO study)

Genes (194):
ACTB, ACTG1, ACTR2, ACTR3, ADGRE5, AHNAK, ANP32A, ANP32B, ARF6, ARHGAP26, ARHGDIB, ARL1, ARL6IP1, ARPC2, ATP1B3, ATP2B1, ATP5MC3, ATP5MF, B2M, B4GALT1, BAG1, BAZ1B, BNIP3L, CALM2, CAPZA1,
CCL5, CCR2, CD2, CD3E, CD3G, CD47, CD48, CD52, CD53, CD8A, CD8B, CDC42, CFDP1, CHD3, CHMP4B, CMPK1, COX20, COX6B1, CSDE1, CST3, CTSD, CUL3, CX3CR1, CXCR6, DDX3Y,
DDX5, DNAJA1, EIF4G2, EMP3, EPSTI1, FTH1, FXYD5, FYB1, GABARAP, GIMAP4, GNAI2, GNB1, GTF2A1, GVINP1, GZMA, GZMB, H3-3B, HCLS1, HMGA1, HNRNPA2B1, HNRNPD, HNRNPF, HNRNPH1, HNRNPH3, HNRNPM,
HNRNPUL2, HSP90B1, HSPA5, ID2, IKZF3, IL12RB2, IL18R1, IL18RAP, IL2RG, ITGB1, ITM2B, JAK1, KCNJ8, KDM5D, KLF2, KLHL6, KLRC1, KLRD1, KLRG1, KLRK1, KRTAP17-1, KRTAP5-3, KRTCAP2, LAPTM5, LCP1,
LGALS1, LSP1, LUC7L2, LUC7L3, LY9, MALAT1, MARK2, MBNL1, MIR346, MIR483, MORF4L1, MRPS18C, MSN, MT-CO2, MYL12A, MYL12B, MYL6, NKG7, NRDC, OSBPL3, OSTF1, PCNA, PDCD4, PICALM, PLEK,
PNISR, PPP1R12A, PRKAR1A, PRKCH, PTMA, PTP4A2, PTPRC, RAD21, RAP1A, RAP1B, RAP2B, RAP2C, RHOA, RN7SK, RNA28S5, RNASEK, RNY3, RRAS2, S100A10, S100A11, S100A4, S100A6, S100A9, S1PR5, SAMHD1,
SATB1, SCARNA17, SDHC, SELENOW, SELPLG, SEPTIN11, SERBP1, SERINC3, SH3BGRL3, SLAMF7, SOD1, SP100, SPN, SPPL2A, SPPL3, SPTSSA, SRSF2, SRSF5, STK17B, STMN1, SUB1, SUMO2, SYMPK, SYTL2, TESPA1,
THY1, TM6SF1, TMSB10, TMSB4X, TPM4, TPT1, TRAM1, TRGV2, TXNIP, TYROBP, UBE2D3, UBE2I, UBE2Z, VIM, WBP1L, YWHAE, YWHAQ, YWHAZ, ZEB2
